# CPC012 VCAP 24H-ossk 647368-10.0

Organism: Homo sapiens
Source: Enrichr library LINCS L1000 Chem Pert
Set type: genes differentially expressed after treatment with a drug or compound
Resource: https://clue.io/

Up-regulated or higher (38):
ABCA1, ANKRD12, APEH, APOE, BNC2, BRAP, CANT1, CASKIN2, CD47, CD81, CD93, CDHR1, CLN3, EN2, EP300, ERGIC3, ERLIN1, HADHA, IFNA2, ITGA2, KCND3, KIF15, L1CAM, LOC100170939, METTL4,
NFX1, NOC2L, NQO2, PKP3, PPP1R14B, RIMS2, RNF19A, RPAIN, RPAP1, SHTN1, SMAD3, TANC2, ZNF365

Down-regulated or lower (26):
- RECK (reversion inducing cysteine rich protein with kazal motifs)
- ITGB4 (integrin subunit beta 4)
- ARMC8 (armadillo repeat containing 8)
- DUSP3 (dual specificity phosphatase 3)
- OLFML2B (olfactomedin like 2B)
- MAPKAPK2 (MAPK activated protein kinase 2)
- ALDH18A1 (aldehyde dehydrogenase 18 family member A1)
- GAP43 (growth associated protein 43)
- LAMB4 (laminin subunit beta 4)
- INTS3 (integrator complex subunit 3)
- PDIA6 (protein disulfide isomerase family A member 6)
- SPTAN1 (spectrin alpha, non-erythrocytic 1)
- CD3E (CD3 epsilon subunit of T-cell receptor complex)
- DDX3X (DEAD-box helicase 3 X-linked)
- PTPRC (protein tyrosine phosphatase receptor type C)
- HNRNPC (heterogeneous nuclear ribonucleoprotein C)
- IGFBP2 (insulin like growth factor binding protein 2)
- RNF128 (ring finger protein 128)
- TGFBR2 (transforming growth factor beta receptor 2)
- IGFBP1 (insulin like growth factor binding protein 1)
- ZC2HC1C (zinc finger C2HC-type containing 1C)
- LINC00574 (long independently transcribed non-coding RNA 574)
- BCAT1 (branched chain amino acid transaminase 1)
- OXCT1 (3-oxoacid CoA-transferase 1)
- NUS1P3 (NUS1 pseudogene 3)
- KIFBP (kinesin family binding protein)
